Gene set: Roxadustat_NCI-H23
Species: Homo sapiens
Database: Harmonizome dataset Tahoe Therapeutics Tahoe 100M Perturbation Atlas
Description: Roxadustat perturbation in NCI-H23 cell line (Tahoe Therapeutics)
Set type: drug perturbation
Association: gene-drug perturbation associations by differential expression of gene following drug perturbation
Measurement: gene expression by RNA-seq

Increased expression (100):
SLC2A3, RAD51B, PCBP2, ERRFI1, KDM3A, HNRNPA2B1, CAMTA1, ERO1A, OGA, PRELID2, PGK1, MCL1, CCNL1, KDM2A, BNIP3L, RBM39, UBA6, AHNAK, NUP58, EEF2, PTK2, UBR5, HELZ, RLF, MYH9,
HOOK2, ENO1, NPM1, PFKP, BRD2, UBE2H, PDE4D, WSB1, BBX, EXOC4, BIRC6, SAMD4A, ZNF292, UAP1, PPP6R3, ZNF638, DYNC1H1, ITGB1, ZFC3H1, GSK3B, AGAP1, HSP90AB1, UBR4, ANKRD36, RUNX1,
MACF1, EIF2AK3, PER1, TRIO, SLC2A1, LUC7L3, EEF1A1, PYGL, KMT2E, KCNMA1, LRRC23, MKLN1, LRPPRC, NAMPT, POLR2A, HIVEP2, YBX3, IQGAP3, RPL3, ZCCHC7, SFPQ, CUL3, CSGALNACT1, CSNK1A1, MED13L,
SNRNP200, COPA, PAN3, IMMP2L, ACTN1, YAP1, EIF4B, TFG, RNMT, OGT, SND1, FMNL2, CEP192, MARCHF6, ZFAND3, PARD3, PKM, PFKFB3, MAT2A, SMAD3, ADAM17, MARCHF4, MARCHF7, ZMYM2, ANKRD11

Decreased expression (100):
- GAPDH (glyceraldehyde-3-phosphate dehydrogenase)
- TFPI2 (tissue factor pathway inhibitor 2)
- VIM (vimentin)
- ACTG1 (actin gamma 1)
- YWHAB (tyrosine 3-monooxygenase/tryptophan 5-monooxygenase activation protein beta)
- HSP90AA1 (heat shock protein 90 alpha family class A member 1)
- STAT1 (signal transducer and activator of transcription 1)
- RPS8 (ribosomal protein S8)
- RPLP1 (ribosomal protein lateral stalk subunit P1)
- HSP90B1 (heat shock protein 90 beta family member 1)
- EIF2AK2 (eukaryotic translation initiation factor 2 alpha kinase 2)
- DNAH14 (dynein axonemal heavy chain 14)
- OSMR (oncostatin M receptor)
- GNAS (GNAS complex locus)
- RIMS2 (regulating synaptic membrane exocytosis 2)
- AKAP12 (A-kinase anchoring protein 12)
- RPS21 (ribosomal protein S21)
- RPL8 (ribosomal protein L8)
- TXNRD1 (thioredoxin reductase 1)
- SRP72 (signal recognition particle 72)
- TMSB10 (thymosin beta 10)
- MYL12A (myosin light chain 12A)
- HSPD1 (heat shock protein family D (Hsp60) member 1)
- RPL34 (ribosomal protein L34)
- RPL35A (ribosomal protein L35a)
- PARP14 (poly(ADP-ribose) polymerase family member 14)
- MYL12B (myosin light chain 12B)
- ATP5F1E (ATP synthase F1 subunit epsilon)
- TPT1 (tumor protein, translationally-controlled 1)
- RPS27 (ribosomal protein S27)
- CALM1 (calmodulin 1)
- EIF5B (eukaryotic translation initiation factor 5B)
- BASP1 (brain abundant membrane attached signal protein 1)
- EIF4G3 (eukaryotic translation initiation factor 4 gamma 3)
- DNAJA1 (DnaJ heat shock protein family (Hsp40) member A1)
- RPL11 (ribosomal protein L11)
- RPLP0 (ribosomal protein lateral stalk subunit P0)
- SYNE2 (spectrin repeat containing nuclear envelope protein 2)
- DEK (DEK proto-oncogene)
- RPS15 (ribosomal protein S15)
- GLO1 (glyoxalase I)
- ACTR2 (actin related protein 2)
- IFIH1 (interferon induced with helicase C domain 1)
- SERBP1 (SERPINE1 mRNA binding protein 1)
- ITGA2 (integrin subunit alpha 2)
- CBX3 (chromobox 3)
- MT2A (metallothionein 2A)
- PNPT1 (polyribonucleotide nucleotidyltransferase 1)
- IFI6 (interferon alpha inducible protein 6)
- LOC102724023 (glutamine amidotransferase class 1 domain containing 3B)
- RPL38 (ribosomal protein L38)
- VDAC1 (voltage dependent anion channel 1)
- ZCRB1 (zinc finger CCHC-type and RNA binding motif containing 1)
- RSL1D1 (ribosomal L1 domain containing 1)
- S100A11 (S100 calcium binding protein A11)
- CCT3 (chaperonin containing TCP1 subunit 3)
- CCT4 (chaperonin containing TCP1 subunit 4)
- IGF2 (insulin like growth factor 2)
- PTMA (prothymosin alpha)
- TFPI (tissue factor pathway inhibitor)
- RPL36A (ribosomal protein L36a)
- PFN1 (profilin 1)
- RPS4X (ribosomal protein S4 X-linked)
- TPM4 (tropomyosin 4)
- STAU1 (staufen double-stranded RNA binding protein 1)
- UBB (ubiquitin B)
- RPL12 (ribosomal protein L12)
- S100A6 (S100 calcium binding protein A6)
- KLF6 (KLF transcription factor 6)
- NCOA7 (nuclear receptor coactivator 7)
- PRDX1 (peroxiredoxin 1)
- PSMA7 (proteasome 20S subunit alpha 7)
- GOLGB1 (golgin B1)
- HELZ2 (helicase with zinc finger 2)
- TRIM56 (tripartite motif containing 56)
- RACK1 (receptor for activated C kinase 1)
- GSTP1 (glutathione S-transferase pi 1)
- CCND1 (cyclin D1)
- RASAL2 (RAS protein activator like 2)
- UGGT2 (UDP-glucose glycoprotein glucosyltransferase 2)
- EGFR (epidermal growth factor receptor)
- HSPH1 (heat shock protein family H (Hsp110) member 1)
- HLA-B (major histocompatibility complex, class I, B)
- CALM2 (calmodulin 2)
- CDK12 (cyclin dependent kinase 12)
- RPS27A (ribosomal protein S27a)
- EGR1 (early growth response 1)
- ATP1B3 (ATPase Na+/K+ transporting subunit beta 3)
- UBE2V1 (ubiquitin conjugating enzyme E2 V1)
- PPM1G (protein phosphatase, Mg2+/Mn2+ dependent 1G)
- RPL6 (ribosomal protein L6)
- RPL26 (ribosomal protein L26)
- REST (RE1 silencing transcription factor)
- RPS24 (ribosomal protein S24)
- RPS2 (ribosomal protein S2)
- DST (dystonin)
- GPATCH8 (G-patch domain containing 8)
- FUS (FUS DNA/RNA binding protein)
- METTL21A (methyltransferase 21A, HSPA lysine)
- BMP5 (bone morphogenetic protein 5)
